# SMAD5 (DataSet_04_021)

Organism: Homo sapiens
Source: KnockTF
Method: differential expression after knockdown or knockout of a transcription factor or cofactor; direction is not given

Most changed genes, in the source's order (500):
SULT1C2, ST6GALNAC3, PLS3, ID3, TNC, CHST5, ITGAL, MSC, FBLN2, ZBTB7C, KRT73, ACOXL, DNAI1, GALNT3, PSD3, TMPRSS3, B3GNT8, GGN, MAGEA10, LIMS3, PLEKHB1, TGM5, F10, ZNF837, CDYL2,
LINC02908, ITIH3, KIF25, GPBAR1, CYP4F3, ATL1, PTGES, NICOL1, ABI3BP, SLC7A3, HEG1, CXorf49, NFAM1, PIGR, HMCN1, SERPINB2, SLC23A1, CCDC110, NINL, MCF2, CRISPLD2, BTN1A1, MARVELD3, UNC80, GHRL,
MSMP, FBN3, DRC3, MYO1H, F2RL1, ARID3C, TRAF3IP3, DUOX1, CD274, NHSL1, TMED6, NAALADL2, ATP8B1, AQP6, SLC26A3, HNF4A, LAMA4, PLPPR4, EGR2, HUNK, SYNPO2, ARSI, GALNT17, NCCRP1, RPL21P28,
LOC100132215, SLC38A3, CAPN11, RPA4, TMEM184A, KRT222, TDRD9, CHRNB4, LAMC3, TMTC1, SEPTIN14, FAM110B, C1orf21, DDX43, S100A2, H2AC19, SLC17A9, PAPPA2, GUCY2D, ERN2, AFAP1L1, BEND2, TMEM151B, BOLA1, KCNK7,
MMP23B, NLRC5, MGAT4A, DRD2, ABCA10, STRA6, ABCC2, NPW, TULP2, CRIP2, PRPH2, BEST4, CDH22, MAGED4, TIAM1, LYPD5, IGFN1, NLRC3, KLHL30, MN1, ARHGEF35, ABCC13, LOC100288123, GPX1, IFIT2,
LRCH2, CKAP4, TMEM169, ZFP28, ADAT3, OR2T33, IFFO1, ADCY2, NEDD9, LRFN3, GFRA3, FREM1, SEMA3E, FARP1, NRCAM, CAGE1, RBMS1, ADAM32, TRIML2, OR2T8, MAGEB4, PCDHAC2, ID1, FGD2, C2orf80,
MYO1A, FZD3, DGKI, HUS1B, NXN, NOTCH3, SLC5A11, LOC100379224, CCNB3, RNU6ATAC, H2AC16, COL21A1, SLC4A4, COL16A1, ABCC6, SEPTIN3, RNF125, EYA4, HRG, PRKCG, NKD1, FNDC7, PSD2, CRIM1, PITX2,
SAMD14, FPR2, TDRD12, ZNF843, NSUN7, C5orf47, PLCXD2, JOSD2, CXCL16, NRXN2, TMEM37, NEU4, GPX5, SSX4B, TMEM100, ANKRD44, FMN1, JAM2, RBP1, JAML, MADCAM1, FREY1, HPCA, EPS8L3, HS3ST3A1,
ADAMTS17, MFAP4, TRAPPC5, EPSTI1, CREB3L3, PKD2L2, SCGN, BIK, DTX4, NCAN, NR5A1, CMTM7, CAMK2N2, BTNL3, RGPD8, KCNH8, CYTIP, CDH8, PRKCE, ESRP1, HES2, CRYBB1, CD7, EDA, TMEM229B,
PRSS22, HBQ1, ROS1, MAN1C1, CRB1, MYO1G, ATP6V1C2, CYP2U1, FZD6, BEX3, LPO, PHOSPHO1, ABHD1, KISS1R, HHIPL2, MLC1, BCHE, ITGA10, CXXC1P1, TNFRSF25, SCAND1, SYCE1L, DISP2, TACC2, NRP1,
TMEFF1, APOD, ARHGEF5, GABRG2, BICDL1, SPDYA, F2RL2, IL13RA2, TKTL2, MAGIX, IGSF9B, EGFL7, TMC4, CCDC85B, ANGPT2, COBL, ARHGEF17, PERP, PDE4D, TPO, XPNPEP2, RNF112, WDFY4, EPB41L4A, FRAS1,
GPR65, TNFRSF11A, ADAMTS16, MNDA, KLKB1, SORCS2, SVIL, LOC647323, DEMA1, CLUL1, LEMD1, RIPK3, DNAI4, TMEM105, BST1, RAB15, PLA2G4C, LCN12, STK31, KLHL4, FBP2, NRN1L, MZT2B, AIM2, CHD5,
NDUFS7, SLC17A3, NDST4, XIRP2, ZNF488, CFP, ZNHIT2, ABCB4, NR5A2, SDC2, CDK18, LY6G6C, EML6, SEMA3G, TRAF1, SATL1, CCDC80, MZT2A, FBXO32, ZNF415, CMTM1, CHI3L2, PCDHB4, RASGRF2, DSC3,
PPP1R3A, PM20D1, COL8A2, KLK15, HTR1D, ACSM5, ARC, INMT, ID2, MORN3, PCYT1B, DNAAF8, NANOS1, CAPNS2, GRIK5, DDAH1, LRRC24, FMO4, NEXN, PAG1, CTXN1, AGAP2, CLDN16, DIAPH2, GEM,
HDAC9, GNAO1, SCRT2, POLR2L, VASN, TNFSF13, MCTP1, MBLAC1, KCNK6, ITGAX, OR1F2P, H2BC3, ARTN, POU4F3, HAVCR1, CDH15, N4BP2L1, TMEM47, BMP6, AMN, ARHGAP30, ZNF385D, ITGA3, ZFP57, HIC1,
SCUBE2, LRFN4, WWTR1, SOX18, PAQR8, HERC6, CEBPE, IZUMO2, RGL3, CFAP95, TRIM73, RAPH1, RNF144B, CAPS2, PLXNC1, ADAD2, SECTM1, TAS2R38, SLC39A4, HOMER2, AQP7, SLC26A7, AP1M2, PRDM1, IL13,
COMTD1, PGM5, ABTB2, RAB30, SRRM3, ALDH3A2, LBX2, SEPTIN4, CACNA1B, SYCE1, ASZ1, AFP, CALML6, SAP25, CD4, CRISP3, SLC16A10, DISP1, HSPA12A, ATP8B5P, SPATA13, TAS2R60, CCDC148, SLC75A1, FAM194C,
MYO10, TMPRSS11B, VPREB3, CPNE9, TTC39B, ARAP2, PNPLA3, SLC7A7, SGCE, ABCA4, TIMM13, TJP3, CADPS2, C12orf75, MEIG1, DCN, GPNMB, DPEP1, PITX1, CYP19A1, NDUFB7, OPN1MW2, TCEAL5, KDM4C, SIVA1,
RAB34, FXYD1, SLC22A1, LRRC61, PRSS30P, SULT2B1, ZNF628, ENTHD1, PTRH1, ATP1A2, TIE1, LMCD1, CYP2D6, RAB36, JAG1, MAP1LC3A, CKM, HOXA1, PITX3, DLGAP3, NR4A3, TAS2R10, C4BPA, GDF1, BCAN,
PDE6A, SLCO1B1, DSG3, DTNA, SCN7A, DUSP6, F13B, RGL1, FAM171B, SYTL5, DDX4, TPPP3, HK3, CCDC42, LRRC2, EN2, ABCA1, REPS2, SMAD1, C8orf74, RXFP1, FRG2C, IGSF22, ADIPOQ, HEPHL1
